LJP006 HS578T 3H-WYE-125132-3.33
Homo sapiens, Enrichr library LINCS L1000 Chem Pert

Set type: genes differentially expressed after treatment with a drug or compound
Resource: https://clue.io/

Up-regulated or higher (40):
ACAA2, ARL4C, CBLB, CCN2, CCNG2, CRABP2, CREB1, DNAJB2, DSP, DUSP6, EGR1, FOSB, FZD7, GADD45A, GADD45B, IER2, IER3, KLF6, KLF7, MDFIC, MFAP2, MYC, MYO6, NFIL3, NREP,
PDGFC, PTGS2, SERPINE2, SETD5, SFRP1, SH3BP5, STX1A, SULT1C2, TM4SF1, TUFT1, VCAN, VEGFA, XIST, ZBTB35, ZNF217

Down-regulated or lower (61):
- UPK1B (uroplakin 1B)
- CRKL (CRK like proto-oncogene, adaptor protein)
- SORD (sorbitol dehydrogenase)
- KRT13 (keratin 13)
- PCDH9 (protocadherin 9)
- LYZ (lysozyme)
- TFAP2B (transcription factor AP-2 beta)
- EMP2 (epithelial membrane protein 2)
- PRPF4 (pre-mRNA splicing tri-snRNP complex factor PRPF4)
- CHAC1 (ChaC glutathione specific gamma-glutamylcyclotransferase 1)
- S100P (S100 calcium binding protein P)
- MID1 (midline 1)
- TNFAIP2 (TNF alpha induced protein 2)
- KLK10 (kallikrein related peptidase 10)
- FCGBP (Fc gamma binding protein)
- STEAP1 (STEAP family member 1)
- LYN (LYN proto-oncogene, Src family tyrosine kinase)
- AKAP12 (A-kinase anchoring protein 12)
- ALDH1A1 (aldehyde dehydrogenase 1 family member A1)
- DHRS9 (dehydrogenase/reductase 9)
- CPSF4 (cleavage and polyadenylation specific factor 4)
- MMP12 (matrix metallopeptidase 12)
- PTGDS (prostaglandin D2 synthase)
- TNFRSF21 (TNF receptor superfamily member 21)
- RARRES1 (retinoic acid receptor responder 1)
- TGM4 (transglutaminase 4)
- GATA3 (GATA binding protein 3)
- MAGEA3 (MAGE family member A3)
- IL1R2 (interleukin 1 receptor type 2)
- DDIT4 (DNA damage inducible transcript 4)
- ALOX5AP (arachidonate 5-lipoxygenase activating protein)
- CLCA4 (chloride channel accessory 4)
- C3 (complement C3)
- AQP3 (aquaporin 3 (Gill blood group))
- SATB1 (SATB homeobox 1)
- SLPI (secretory leukocyte peptidase inhibitor)
- ALDH1A2 (aldehyde dehydrogenase 1 family member A2)
- SEL1L3 (SEL1L family member 3)
- MARS1 (methionyl-tRNA synthetase 1)
- S100A8 (S100 calcium binding protein A8)
- CDC25A (cell division cycle 25A)
- CSTA (cystatin A)
- FUCA1 (alpha-L-fucosidase 1)
- PLA2G2A (phospholipase A2 group IIA)
- CAV2 (caveolin 2)
- FRZB (frizzled related protein)
- LCN2 (lipocalin 2)
- C1QA (complement C1q A chain)
- DEFB1 (defensin beta 1)
- SPOCK2 (SPARC (osteonectin), cwcv and kazal like domains proteoglycan 2)
- KLK11 (kallikrein related peptidase 11)
- SCG2 (secretogranin II)
- HSPA1A (heat shock protein family A (Hsp70) member 1A)
- HBB (hemoglobin subunit beta)
- PI3 (peptidase inhibitor 3)
- PSCA (prostate stem cell antigen)
- ANGPT1 (angiopoietin 1)
- SERPING1 (serpin family G member 1)
- BCHE (butyrylcholinesterase)
- GNG11 (G protein subunit gamma 11)
- RTN1 (reticulon 1)
